Gene set: CPC014 HCC515 6H-s1053-10.0
Species: Homo sapiens
Database: Enrichr library LINCS L1000 Chem Pert
Set type: genes differentially expressed after treatment with a drug or compound
Resource: https://clue.io/

Up-regulated or higher (70):
AAK1, ABCC3, ACOX1, ACTB, AGRN, ALDH9A1, AMZ2, AOX1, APAF1, ARFIP1, ARHGAP22, ARHGEF3, ASGR2, ASPH, BAZ2A, BTF3P11, CA12, CACFD1, CACNG4, CACNG5, CALCRL, CBLL1, CD93, CDC14A, CDC42EP1,
COL2A1, COPS8, COX7C, CPA1, CPA2, CRB1, CRIM1, DIAPH2-AS1, DICER1, DLGAP4, DNAJC6, DNTTIP2, DPT, DRD1, EIF4B, GAPDH, HACL2, HEMK1, HOXB9, IFT81, IGHM, IQSEC3, LGR4, MVP, NEUROG3,
NOP14-AS1, NOS3, NOSIP, NPM1, NRP1, NTRK2, P2RY2, PATJ, PPCDC, PRCP, PTGDR, RRBP1, SLC39A4, STX1A, TANK, TBC1D1, UBE2C, ULK2, ZNF10, ZWILCH

Down-regulated or lower (31):
- HROB (homologous recombination factor with OB-fold)
- HMGCR (3-hydroxy-3-methylglutaryl-CoA reductase)
- WASHC3 (WASH complex subunit 3)
- ZYX (zyxin)
- ZNF783 (zinc finger protein 783)
- ZSCAN12 (zinc finger and SCAN domain containing 12)
- C19orf53 (chromosome 19 open reading frame 53)
- PPP1R14B (protein phosphatase 1 regulatory inhibitor subunit 14B)
- DYNLT3 (dynein light chain Tctex-type 3)
- FPGT (fucose-1-phosphate guanylyltransferase)
- FAT1 (FAT atypical cadherin 1)
- KRIT1 (KRIT1 ankyrin repeat containing)
- ANXA5 (annexin A5)
- SMC4 (structural maintenance of chromosomes 4)
- DAXX (death domain associated protein)
- ANK2 (ankyrin 2)
- ZZEF1 (zinc finger ZZ-type and EF-hand domain containing 1)
- ABCD3 (ATP binding cassette subfamily D member 3)
- ZBTB35 (zinc finger and BTB domain containing 35)
- FAM234B (family with sequence similarity 234 member B)
- SMYD3 (SET and MYND domain containing 3)
- BEX4 (brain expressed X-linked 4)
- HIF3A (hypoxia inducible factor 3 subunit alpha)
- ANXA2 (annexin A2)
- CNTLN (centlein)
- BTN2A2 (butyrophilin subfamily 2 member A2)
- ZSCAN16 (zinc finger and SCAN domain containing 16)
- PTPN21 (protein tyrosine phosphatase non-receptor type 21)
- CYP51A1 (cytochrome P450 family 51 subfamily A member 1)
- ZNHIT2 (zinc finger HIT-type containing 2)
- LDB3 (LIM domain binding 3)
